# 9-ING-41_A498

Organism: Homo sapiens
Source: Harmonizome dataset Tahoe Therapeutics Tahoe 100M Perturbation Atlas
Set type: drug perturbation
Association: gene-drug perturbation associations by differential expression of gene following drug perturbation
Measurement: gene expression by RNA-seq

9-ING-41 perturbation in A498 cell line (Tahoe Therapeutics)

Increased expression (100):
FRMD4A, KYNU, NAV2, IMMP2L, RND3, B2M, EXT1, ZSWIM6, RPL37A, RPS8, RPS2, RABGEF1, MT2A, DOCK5, SP100, PDLIM5, HERC4, HDAC9, INTS6, EIF1, PLOD2, RPS6, HIVEP2, TFPI, VPS13B,
PCLO, ZBTB20, BPTF, LPP, AKAP9, CUX1, SPTBN1, GPC5, RPS12, RPL12, SEPTIN9, ARL4C, PLIN2, EHBP1, VIM, EXOC4, GOLGB1, TPT1, RPS17, LYST, SFTPA2, SPARC, TSHZ2, ABL2, LHFPL2,
ITGA2, RPL31, IFI44L, HLA-B, UBAP2, KCNMA1, NFE2L1, TUT7, RPS3, EGFR, GDI2, IFITM3, CSNK1A1, RPL7, NSRP1, N4BP2L2, SLC38A2, DCBLD2, SET, RIGI, NSMCE2, CLIP1, PRKCA, RPL37, MYO9A,
IFI6, SRGAP1, IFIH1, IFIT3, RNF213, HM13, DDX60L, SAMD4A, AGO3, AFF1, RAD51B, ZCCHC7, SEMA4A, BICD1, SLC39A11, TUSC3, HLCS, MX1, LARP1B, SEC61A1, GTF2IRD1, BNC2, RPL26, IFI27, TFPI2

Decreased expression (100):
- CXCL8 (C-X-C motif chemokine ligand 8)
- HSPA5 (heat shock protein family A (Hsp70) member 5)
- NAMPT (nicotinamide phosphoribosyltransferase)
- CSF1 (colony stimulating factor 1)
- GLS2 (glutaminase 2)
- AKR1B1 (aldo-keto reductase family 1 member B)
- FTH1 (ferritin heavy chain 1)
- IGFBP3 (insulin like growth factor binding protein 3)
- ASPH (aspartate beta-hydroxylase)
- MDM2 (MDM2 proto-oncogene)
- MAP1B (microtubule associated protein 1B)
- VCAM1 (vascular cell adhesion molecule 1)
- RHEB (Ras homolog, mTORC1 binding)
- ANKRD33B (ankyrin repeat domain 33B)
- PTMA (prothymosin alpha)
- YWHAQ (tyrosine 3-monooxygenase/tryptophan 5-monooxygenase activation protein theta)
- MARCHF6 (membrane associated ring-CH-type finger 6)
- DENND2B (DENN domain containing 2B)
- ICAM1 (intercellular adhesion molecule 1)
- PFN1 (profilin 1)
- TMSB10 (thymosin beta 10)
- OSBPL3 (oxysterol binding protein like 3)
- RRBP1 (ribosome binding protein 1)
- ABCA1 (ATP binding cassette subfamily A member 1)
- USP3 (ubiquitin specific peptidase 3)
- RAD21 (RAD21 cohesin complex component)
- SOD2 (superoxide dismutase 2)
- ANKRD10 (ankyrin repeat domain 10)
- NRP2 (neuropilin 2)
- CADM1 (cell adhesion molecule 1)
- NFKBIA (NFKB inhibitor alpha)
- HMGB1 (high mobility group box 1)
- ZFP36L1 (ZFP36 like 1 zinc finger CCCH-type)
- HNRNPA2B1 (heterogeneous nuclear ribonucleoprotein A2/B1)
- GARS1 (glycyl-tRNA synthetase 1)
- GDF15 (growth differentiation factor 15)
- RBM39 (RNA binding motif protein 39)
- TSC22D2 (TSC22 domain family member 2)
- HSPB1 (heat shock protein family B (small) member 1)
- CD70 (CD70 molecule)
- G0S2 (G0/G1 switch 2)
- PTBP3 (polypyrimidine tract binding protein 3)
- PALS2 (protein associated with LIN7 2, MAGUK p55 family member)
- RAB1A (RAB1A, member RAS oncogene family)
- DDIT4 (DNA damage inducible transcript 4)
- FAT1 (FAT atypical cadherin 1)
- TNFRSF10B (TNF receptor superfamily member 10b)
- MAP3K2 (mitogen-activated protein kinase kinase kinase 2)
- PPP1R15B (protein phosphatase 1 regulatory subunit 15B)
- TXNRD1 (thioredoxin reductase 1)
- PKM (pyruvate kinase M1/2)
- COTL1 (coactosin like F-actin binding protein 1)
- ANXA5 (annexin A5)
- QKI (QKI, KH domain containing RNA binding)
- ATP13A3 (ATPase 13A3)
- DYRK1A (dual specificity tyrosine phosphorylation regulated kinase 1A)
- YWHAZ (tyrosine 3-monooxygenase/tryptophan 5-monooxygenase activation protein zeta)
- PRRC1 (proline rich coiled-coil 1)
- IARS1 (isoleucyl-tRNA synthetase 1)
- LRRFIP2 (LRR binding FLII interacting protein 2)
- NAP1L1 (nucleosome assembly protein 1 like 1)
- KIRREL1 (kirre like nephrin family adhesion molecule 1)
- RTN4 (reticulon 4)
- P3H2 (prolyl 3-hydroxylase 2)
- ANLN (anillin, actin binding protein)
- EPB41L2 (erythrocyte membrane protein band 4.1 like 2)
- ALDH1A1 (aldehyde dehydrogenase 1 family member A1)
- AZIN1 (antizyme inhibitor 1)
- TOP2A (DNA topoisomerase II alpha)
- ZFAND3 (zinc finger AN1-type containing 3)
- TFG (trafficking from ER to golgi regulator)
- PTPRJ (protein tyrosine phosphatase receptor type J)
- LMAN1 (lectin, mannose binding 1)
- SDCBP (syndecan binding protein)
- LOC112694756 (uncharaterized LOC112694756)
- UGCG (UDP-glucose ceramide glucosyltransferase)
- PABPC1 (poly(A) binding protein cytoplasmic 1)
- P4HB (prolyl 4-hydroxylase subunit beta)
- HSP90B1 (heat shock protein 90 beta family member 1)
- CCL2 (C-C motif chemokine ligand 2)
- EPS8 (EGFR pathway substrate 8, signaling adaptor)
- DHX9 (DExH-box helicase 9)
- AP2B1 (adaptor related protein complex 2 subunit beta 1)
- CLINT1 (clathrin interactor 1)
- APP (amyloid beta precursor protein)
- NUFIP2 (nuclear FMR1 interacting protein 2)
- NOP58 (NOP58 ribonucleoprotein)
- ECT2 (epithelial cell transforming 2)
- PPP1CB (protein phosphatase 1 catalytic subunit beta)
- INSIG1 (insulin induced gene 1)
- HYCC2 (hyccin PI4KA lipid kinase complex subunit 2)
- WAC (WW domain containing adaptor with coiled-coil)
- CXCL3 (C-X-C motif chemokine ligand 3)
- NFKBIZ (NFKB inhibitor zeta)
- MATR3 (matrin 3)
- GNA12 (G protein subunit alpha 12)
- OLA1 (Obg like ATPase 1)
- MORF4L1 (mortality factor 4 like 1)
- GOLGA4 (golgin A4)
- ARHGAP26 (Rho GTPase activating protein 26)
